GSE216043 11 V 0 CISPLATIN HUMAN
Homo sapiens, Enrichr library RummaGEO DrugPerturbations 2025

Study: GSE216043
Set type: genes differentially expressed after treatment with a drug or compound
Resource: https://rummageo.com/

Up-regulated or higher (479):
SLITRK4, DGAT1, PDIA6, EIF4G1, ARHGEF40, CSNK2B, SLC2A4RG, AHDC1, METAP2, FDXR, DUSP3, RBM14-RBM4, DOCK2, SMAD5, ANKRD33B, SULF2, MSX2, TBXT, TIGAR, RPS19, SMCHD1, TNNC1, MIXL1, TARDBP, HOXA3,
IER5, NUAK1, FLNC, YAF2, SRC, BCL6, ISYNA1, UBASH3B, SLC2A3, OR7C1, CAMSAP2, MKNK2, EIF3B, LDLRAD2, EZR, CISD3, PDLIM1, RPL14, GPC4, CDH24, BEST1, SCAI, TLE3, MCL1, HOXC6,
RAI14, ELOF1, BLVRB, FBXO46, GK5, PLEKHO1, CDX2, SNX1, WLS, SMG7, OR1M1, DDB2, DYRK2, SLCO2A1, RAB11FIP1, CCND1, TNIK, RBM17, GSR, KRR1, BSDC1, RAP2B, CDPF1, AP5B1, USP3,
MAPK13, FBXW7, HIPK1, SNTB2, ZBTB38, GAD1, SCARB1, SLC52A1, DNAAF3, BROX, LZIC, LAD1, LMNA, GPR161, HOXA5, FETUB, NPC1L1, TFEC, BBS9, RRM2, ARL4C, STX6, ZMAT3, TPST2, SP5,
PHLDA3, CNDP1, ST14, PPP2R2C, SULT6B1, MED13L, RTL10, SLC20A1, LHX1, GABRA1, ARID3A, ATP10D, SQSTM1, TNFAIP2, KCNC4, REXO2, SCAMP4, KANK4, MAP7D1, PHEX, PGM1, RYR2, LCE1E, GRK5, GPRC5A,
LUC7L2, NECTIN4, RRM1, NDFIP1, STK11IP, CDC5L, MMP2, SYT17, IFIT3, ACHE, STON1-GTF2A1L, RRM2B, CALD1, RPS6KC1, BUB1B-PAK6, SULT1C4, NKTR, SELENOK, OSBPL3, RRP36, CLDN1, RBM20, CYFIP2, FBN2, TTF2,
COL1A1, ATP6V0B, NSD3, FBLN5, KRT18, CTSV, PPP3CA, NACC2, RNF168, SAFB, ZIC2, MLXIP, TSEN34, PPY, ADAMTS1, CUX1, MSGN1, JCAD, CLN5, LRP8, AMOTL2, POLH, DUSP5, POTEF, INPP5D,
CHRD, AKAP17A, UNC5B, ABCG2, GRB7, PARVG, MDM2, KITLG, HOXA10, PDLIM5, DNHD1, PANK4, EPOP, CTSD, SLC28A3, FSTL1, SLC2A1, HSP90B1, TFRC, GJD3, NHLH2, WNT7A, SDC4, RCAN1, ICOSLG,
IRF2BP2, RBBP4, PRRG1, RPL36, EI24, NKD1, SMAD6, PCLAF, PHLDA2, ALX4, FAM110B, SERPINE1, MYL6B, DSPP, GLTP, CPE, PDE4C, SPANXA2, SLC4A11, ACTN1, HEBP2, PRRX1, HSPA1A, AGO3, FABP3,
PMEPA1, SLC43A2, MXI1, PTP4A2, PHPT1, TMEM184A, AXL, CCT3, LYPD1, RGS5, TRIM55, IGF2BP1, SPCS2, PPP1R13L, PXYLP1, ADAM18, PRSS23, KCNH8, WFDC2, SRXN1, ECE1, C19orf47, LRRD1, RBP4, CLEC3A,
VOPP1, ZC3H12D, HDGF, ECM1, COL6A1, IRF1, HOXB4, EPHB6, BCL2L1, PLCE1, RAB31, GALNT2, WSB1, FXYD3, WASF2, FAM184B, SOST, KAZN, ZFHX3, PTDSS1, AKAP13, SSR1, RPL23, LRRN2, FAM50A,
UCN2, TREML1, SDC1, UFD1, MAFB, NOTCH2NLB, PLCD3, FTH1, GBX2, LRRC15, CDKN1C, JUND, EIF5, NUDT3, KIF3A, IGF2BP2, GDF3, ZFP36L2, CD160, CHD6, RPL22, RUNX3, RHOC, ACTG1, HEXB,
PXDN, SLC6A17, DYNLT4, SP6, PTPN14, ZNF502, KRT8, GRHL3, NKX1-2, PCDHAC1, KMT2C, LY6K, DRAXIN, SVOP, APLNR, C1QTNF1, ATP2B4, LTO1, LPIN2, ACTA2, CD44, SIX1, SHTN1, B3GNT7, TIMP3,
COL1A2, CAV1, ZDHHC18, NODAL, BMP6, GCLM, ISCU, SMAD2, FGF18, GRIP2, DDX56, GRM4, POU3F1, USP34, S100A3, VIL1, EYA3, EEF1D, ATP6AP2, DNMT1, DNAH17, ENOSF1, AHNAK, MYL9, RETSAT,
ERAP2, FOSL2, TRAF4, ALCAM, LIMCH1, CCDC92, TOX2, PTP4A1, LILRA5, HAP1, SERPINE2, GLE1, LAMB3, TECTA, ELF3, NANOG, CDC25A, ACTN4, CSF1, FHL2, DTX2, EEF1G, PROCR, CYP21A2, PCDH17,
PLEKHH3, SERTAD1, AMER1, AAK1, JADE2, CHAF1A, SLC25A21, SHISAL1, BAG3, CSDC2, ASB6, HOXA11, PLXND1, EPS8L2, GALNTL6, TMCC1, CIMIP2A, PLXNB2, RPS6KA1, BMP7, HOXB5, PLK2, FOSL1, RGS16, MIURF,
ENAH, CADM1, ABCG8, ASIC1, SBSPON, ASPH, PPP1R15A, STK17A, PERP, GADD45A, MSX1, MCAM, MICALL1, MEX3A, CLDN4, DGCR8, RPN1, ATP5MG, PSMD11, ANK1, ARHGAP17, ZNF664, LUC7L3, IFNAR1, ARHGEF26,
GLUL, BAALC, INKA2, CFAP144, TGFBR3, PRAP1, CDC42BPG, GGCX, NQO1, RD3, LOC102724023, DNAH8, PPP1R9B, KCNH1, HOXC11, PDP2, ANAPC11, SLC30A4, TCF21, F5, PITX2, LAPTM5, EFNB1, NIPAL3, HOXA2,
ATP6V0C, MOV10, KAT2A, HSPA1B, CANT1, RARG, PTBP1, CYP2B6, CTSA, ZNF512, RC3H1, DNAJB1, PEDS1, LEFTY1, FTL, FOXO3B, NISCH, NRDE2, HOXA1, IDH3A, RNF40, SPAG9, CDCP1, CELF2, CDK14,
RSRC1, PGAP1, PADI4, SPATA16

Down-regulated or lower (566):
A1BG, AARS1, AASS, ABAT, ABCB4, ABCC11, ACADSB, ACOXL, ACSS3, ACVR1C, ADCY5, ADD2, ADH5, ADM2, AFG3L2, AGL, AIG1, AK4, AKAP7, AKNA, ALDH5A1, ALPG, AMDHD1, ANAPC1, ANAPC16,
ANAPC4, ANKRD11, ANKRD37, APEH, APELA, APOB, ARL6IP1, ARSL, ASB1, ASF1A, ASH2L, ASNS, ASS1, ATCAY, ATF7IP, ATP1A3, AURKA, AUTS2, AVL9, B4GALT1, BARD1, BCAT1, BEND4, BEX5, BICD1,
BIRC5, BLOC1S1, BNIP3, BPHL, BRK1, BST2, BTF3L4, BUB1, C13orf42, C1orf74, C9orf40, CAAP1, CACNA2D2, CACNB3, CACNG7, CALB1, CALCOCO2, CALM3, CAMK2N1, CAMLG, CARS1, CBR4, CBX4, CCDC169, CCDC25,
CCDC59, CCNI, CD24, CD320, CD55, CDC14A, CDKN3, CEBPG, CEBPZOS, CENPA, CENPE, CENPH, CEP120, CEP44, CERT1, CHFR, CHTOP, CHURC1, CIRBP, CKAP2L, CKAP5, CLPSL2, CNBP, CNIH4, CNOT6L,
CNOT7, COA5, COL9A3, COPB2, COPS5, COX18, COX7C, COXFA4, CTDSPL, CUL4B, CXCL12, CXCL5, CYB5R3, DARS1, DCAF11, DCXR, DDIT3, DDIT4, DDX43, DENND10, DENR, DEPDC1, DEPDC4, DGCR6L, DHTKD1,
DIAPH2, DMAC1, DMXL1, DNAJC24, DNASE2, DPH6, DPPA4, DPYSL3, DTD1, DUT, DYRK4, EGFL6, EID1, EIF1, EIF2S2, EIF2S3, EIF4EBP1, EMC2, EMC9, ENO2, ENPP1, EPHA1, EPRS1, ERGIC1, ERP29,
ESRP1, ESRRG, ETV1, ETV4, EXOSC7, EYA1, F11R, FAM234A, FBXO36, FGD4, FGF19, FKBP3, FOXH1, FRAT1, FRAT2, FUT1, FYN, G2E3, GABRG1, GAD2, GARS1, GBGT1, GDAP1L1, GDF7, GFPT1,
GGNBP2, GJA1, GJA5, GKAP1, GKN1, GLI2, GOLGA6C, GOLPH3L, GOPC, GP2, GPRC5B, GPT2, GPX8, GRB10, GRID1, GSE1, GTF2H3, GTSE1, GYG1, H1-3, H2AJ, H3-3B, H4C15, HADH, HADHA,
HAX1, HDAC2, HERPUD1, HJURP, HLA-A, HLCS, HLTF, HMGB2, HMGN1, HMGN4, HMMR, HNRNPA2B1, HNRNPF, HOOK2, HRK, HS3ST3A1, HSD17B11, HSD17B4, HUS1, HYAL3, IFITM3, IFRD1, IL21R, IMPACT, INO80D,
ITSN1, JADE1, JARID2, KAT14, KAT7, KAZALD1, KCNH3, KCNK9, KCNN2, KCNT2, KDM4A, KIAA0319L, KIF1A, KIF2C, KIF5A, KLRG2, KNSTRN, KPNA2, L1TD1, LAIR1, LARP1B, LARS1, LASP1NB, LDHD, LGALS1,
LIAS, LIAT1, LIN28A, LMCD1, LMO4, LNP1, LOC102724560, LONP1, LPAR3, LPIN1, LRAT, LRRC8D, LRRN1, LSM8, LYRM7, MAGEA11, MAL2, MALSU1, MAPKAP1, MARCKS, MARS1, MCM6, MDK, MECR, MED12,
MED28, METTL21A, MLST8, MMAB, MMP16, MOCOS, MOG, MPP3, MRAS, MRPL58, MRS2, MT1E, MT1H, MTA3, MTFR1, MTHFD1L, MTHFD2, MUSK, MYEF2, MYO10, MYRIP, NAT14, NATD1, NBDY, NCAPD2,
NCBP2AS2, NCOR2, NDC80, NDUFA5, NDUFAB1, NDUFAF7, NECAB1, NEUROG1, NFE2L1, NFKB2, NHSL1, NIBAN1, NIPSNAP1, NLRP2, NPM1, NPM2, NPRL3, NRARP, NSMAF, NUDCD3, NUDT7, OLFML3, OR2A7, ORMDL1, OTX1,
OTX2, OXCT1, PAIP2B, PAWR, PBX1, PCDH18, PCK2, PDGFRA, PDHB, PGK1, PGPEP1L, PHF14, PHGDH, PHKA1, PHLDA1, PHYHD1, PIGBOS1, PIGP, PIMREG, PKN1, PLA2G3, PLAAT3, PLCB2, PLCXD1, PLEKHA5,
PLEKHJ1, PLGLB1, PLK1, PNPLA4, POLI, POTEI, PPP2R2B, PRDX2, PRELID2, PRICKLE1, PRKCB, PRR15, PRSS22, PRSS8, PSAT1, PSIP1, PSMG1, PSPC1, PSPH, PSRC1, PTCD1, PTGES3, PURA, QKI, QSOX1,
QTGAL, RAB39B, RAB3GAP1, RAD21, RAD51, RADIL, RASA4B, RASGEF1A, RASGEF1C, RASSF4, RBBP7, RBMX, RCN1, RDH12, REM1, RESF1, RET, RFLNB, RFX5, RHNO1, RIIAD1, RIMS3, RND2, RNF187, RNF222,
RNF41, RNF7, RPL37, RPS6KA2, RSL24D1, RTL8A, RUMY2, SAMHD1, SARS1, SASH1, SCAPER, SCARF2, SCD, SCG3, SCGB3A2, SELENOH, SEMA3A, SEMA6A, SENP2, SEPHS1, SEPTIN6, SERBP1, SERP1, SERPINB1, SERPINB6,
SHMT2, SHOX2, SIGLEC16, SIRT5, SKA2, SLC17A9, SLC1A4, SLC1A5, SLC25A23, SLC30A9, SLC38A1, SLC3A2, SLC43A1, SLC44A4, SLC5A2, SLC7A1, SLC7A11, SLC7A3, SLFN12, SMARCA2, SMDT1, SMIM10L2B, SMIM19, SMIM32, SMIM7,
SNRPN, SNUPN, SNX5, SOWAHB, SOX2, SOX21, SP8, SPAG5, SPDL1, SPTSSA, SSR4, STC1, STC2, STK24, STMN1, STMP1, STX17, SUB1, SUN3, SYNE4, SYNPO2, SYT6, TAF7, TARS1, TBCD,
TCF7L1, TCFL5, TCL1B, TDRP, TES, TESMIN, TET3, TFB1M, THY1, TMBIM4, TMEM14C, TMEM154, TMEM170A, TMEM18, TMEM214, TMEM59L, TMEM64, TMX3, TNRC6C, TOX, TOX3, TPGS2, TPX2, TRDN, TRIB3,
TRIM24, TRIM28, TRIM7, TRIML2, TSACC, TSPAN4, TTC19, TTC39B, TUBA1A, TUBB2A, TUBE1, TXNDC12, TXNDC17, TXNIP, TYSND1, UACA, UBA2, UBE2D3, UBE2E1, UBE2S, UBE2V2, UBR5, UFM1, UGP2, UNC93A,
UQCC5, USP22, USP32, USP44, USP7, UTF1, VAT1, VAT1L, VCAN, VDAC2, VEGFA, VLDLR, VSIG10, VSIG2, VSTM2A, VWA5A, WDFY1, WDHD1, WDR5, WDR55, WDR76, WSCD1, XBP1, YARS1, YEATS4,
YIPF4, YWHAZ, ZCCHC9, ZDHHC24, ZDHHC4, ZIC3, ZMYND8, ZNF208, ZNF398, ZNF469, ZNF483, ZNF518A, ZNF649, ZNF697, ZNF90, ZRSR2
